Organism: Homo sapiens
Source: Enrichr library LINCS L1000 Chem Pert Consensus Sigs
Set type: genes differentially expressed after treatment with a drug or compound
Resource: https://maayanlab.cloud/sigcom-lincs/#/Download

Up-regulated or higher (247):
ACAT2 ADAT1 ADD3 ADH1B ADH1C AK4 ANXA3 ARG1 ARHGEF40 ASRGL1 ATF3 ATF5 ATG3 ATP1A1 ATP5MC1 ATP8B1 AZIN1 BAMBI BARD1 BATF3 BCAT1 BCHE BTG3 C3 CALML5
CASP2 CCL21 CCNE2 CD200 CDC42 CDCA4 CDH19 CDH2 CDK1 CDKN2C CEP57 CFH CFHR2 CFLAR CGRRF1 CIDEA CLDN8 CLN5 CNDP2 COL6A1 COMMD8 COMMD9 CP CPS1 CRABP1
CREB1 CROT CRYZ CSRP1 CSRP2 CXCL12 CXCL14 CYB5A CYCS CYP2J2 CYP4B1 DAAM1 DERL2 DIO2 DNAJC7 DSG1 EAPP EFCAB11 EIF5 EIF5A ELOVL2 EPB41L4B ERGIC2 ERP44 F2R
F2RL1 FABP4 FABP5 FABP7 FAM107A FAM171A1 FAR2 FBLN5 FBXO5 FJX1 FKBP5 FOXG1 FSD1 FXYD6 GABRP GAL GAP43 GAS7 GATM GBP1 GCH1 GGH GLA GOLT1B GPM6B
GUCY1A1 GULP1 HAL HELLS HEY1 HIGD1A HILPDA HLA-DQA1 HMGCS2 HNRNPAB HOXB7 HSPD1 ID3 IGF1 IGF2BP3 IL1R1 INSM1 ITGB1BP1 KHDRBS3 KIF1A KLF10 KLF6 KRT10 KRT14 KRT7
L1CAM LAP3 LMNB1 LMO2 LPL LYN MAFB MAGEA12 MAGEA3 MAGEA6 MAGT1 MARCKS MARCKSL1 MATN2 MCAM MCL1 MCUR1 MDK MEOX2 MFAP4 MGLL MLF1 MLLT11 MMP16 MPC1
MREG MRPL15 MRPS16 MS4A12 MSX1 MT1E MT1F MT1H MT1HL1 MT1X MTF2 MUC16 NAMPT NCK1 NFIB NNMT NR2F2 NSG1 NUTF2 NXT1 OLFM1 OXR1 OXTR PBK PCOLCE2
PDZK1 PECR PFDN6 PI3 PIP PLA2G2A PLAT PLGRKT PLIN1 PLP1 PMP2 PODXL POLE2 POLE3 PROM1 PRPF4 PSMA7 PTX3 PXMP2 RAD23B RBM7 RBP1 RELN RMI1 RNASEH2A
RPA3 S100B SCG5 SCGB2A1 SCGB2A2 SDF2L1 SDHD SGCE SHCBP1 SLC20A1 SLC26A2 SLC26A3 SLC31A1 SLC39A8 SLC43A3 SLPI SOX10 SPINK5 SRPX SRPX2 SRSF7 SSR3 STUB1 STX12 SYBU
TF THBS1 TIMP4 TMEM176A TMEM176B TRAPPC3 TUBB2A TUBB2B TXN TYRP1 U2AF1 UBQLN2 UCHL3 UCP2 UGT2B15 UGT2B17 UGT2B28 UGT2B4 YWHAB ZNF232 ZNF706 ZNF93

Down-regulated or lower (247):
ABCC1 ACACA ACADVL ADAM28 ADAM9 ADIRF AGR2 AKR1B1 AKR1C3 AKR7A2 AKR7A3 ALDH1A1 ALDOC ALOX5AP AMIGO2 AMT ARG2 ARID5B AZU1 BAG2 BCAM BEX1 BLNK BRD1 CACNA2D2
CACNB2 CANT1 CASP10 CCDC92 CCN2 CCR2 CD55 CD81 CDC42EP3 CEACAM6 CEMIP CERK CES1 CHAC1 CHMP4A CKB CKM CLEC2B COL21A1 COL2A1 COMP COMT CPA3 CPB1 CRISP3
CRYM CSGALNACT1 CTSE CYP1B1 DAAM2 DAPK1 DCLK1 DEAF1 DES DHCR24 DKK3 DMPK DNAJA3 DYNC1I1 ECM1 EGR1 EIF1AY ENPP2 EPS8L2 FAM117A FBLN1 FDXR FGF7 FIS1 GABBR1
GASK1B GCLC GCNT3 GGA1 GJA1 GNA15 GPATCH8 GPER1 GPI GPNMB GRAMD1B GSAP GSN GSTA1 GTF3C1 GTPBP1 HACD1 HDAC4 HDAC5 HDAC6 HLA-A HLA-B HMG20B HMGCS1 HPN
HSD17B11 HSPA4L HSPA8 HSPB7 HSPB8 IARS2 IDI1 IFITM2 IGF2R IGLL1 IKZF1 INPP4A IPO13 ITGB2 ITGB7 JAG1 KCNN2 KCNS3 KIAA0930 KLK10 KLK11 KLK2 LAMA5 LAMB2 LAPTM4B
LAT2 LCN2 LGR5 LPAR6 LRP5 LSS MAF MAGED1 MAN2A1 MAN2C1 MEF2C MET METRN MICAL2 MMP12 MN1 MTCL1 MXRA7 MYL6B NDNF NEFH NEO1 NOP53 NPC1 NTS
NUPR1 NXN OBSL1 OLFM4 ORAI3 OSBPL10 P3H2 P4HB P4HTM PAN2 PBXIP1 PDGFC PFKM PGAM1 PGD PGGHG PIEZO1 PILRB PITPNC1 PKM PLA2G15 PLAC8 PLD3 PLN PLXNB2
PPL PRTN3 PRUNE2 PXN QSOX1 RABEP2 RCAN2 RERE ROGDI RUBCN S100A8 SCD SEMA3C SERPINB2 SERPINB6 SERPINI1 SFRP4 SH3BP4 SHMT2 SIRT3 SLC46A3 SLC4A2 SLC6A8 SLC7A5 SLC7A8
SMAD7 SMTN SMURF1 SNAP25 SNCA SOCS2 SOX9 SPATA20 SPP1 SQLE SQSTM1 SREBF1 SSBP2 STAT6 STC1 STK26 STOM SULT1C2 SUPV3L1 SVIL TARBP1 TBC1D16 TBCD TCFL5 TFAP2A
TGFB1 TIMM22 TIMP1 TLK2 TLR4 TM4SF1 TNNC2 TNNT1 TPM2 TPP1 TPSAB1 TPSB2 TRIM22 TRIP6 VAMP1 VAT1 WBP2 WNT5B XK XYLT1 ZNF589 ZSWIM8

Set: Mifobate
